Mevastatin-1200 mg/kg in CMC-Rat-Liver-3d
Rattus norvegicus, Enrichr library DrugMatrix

Set type: genes differentially expressed in rat or human cells and tissues after a compound
Resource: https://ntp.niehs.nih.gov/drugmatrix/

Up-regulated or higher (292):
Mgmt, Serpina7, Slc22a1, Irf7, Cebpd, Tnfrsf12a, Tm4sf4, Usp38, Ebp, Vmp1, Ubl3, Emc3, Gadd45a, Prdx4, Rpl6, Hspb8, Col18a1, Hao2, Lrpprc, Apoe, Rps17, Serpina10, Pnpla2, Dram2, Nedd4l,
Slc25a25, Ifrd1, Sik1, Rnf139, Atp1b1, Mfsd2a, Tfrc, Slc27a2, Mrpl16, Ndufb8, Amacr, Fdft1, Per1, Mvk, Use1, Sult1e1, Slc6a13, Cd14, Acadvl, G3bp2, Upb1, Parp16, Hhex, Ets2, Gk,
G6pc1, Acsl3, Myh9, Rpl23, Ppp2ca, Csad, Tprg1l, Cdh1, Mtus1, Auh, Usp18, Ehhadh, Abhd17c, Pold4, Crat, Psma2, Cmbl, Nr1h4, Npm1, Wbp2, Psmb4, Pnrc1, Tgoln2, Psma6, Nipsnap3a,
Cth, Tmt1a, Ccl6, Hspa8, Cebpa, Hmox1, Ftcd, Pck1, Osgin1, Smad5, Clpx, Rnf128, Cyp2e1, Rfc1, Apoa5, Pbld1, Zfp36, Chac1, RGD1565157, Tent2, Cpeb4, Tcea3, Ndel1, C5l1, Hacl1,
Acads, Rdh16, Eif5, Gc, Ankrd13c, Rpp14, Lamtor2, Uqcrc2, Ugt2b15, SULT1C1, Gck, Apoa2, Grhpr, Clu, Atf3, Atosa, Ephx1, Ccnl1, Junb, Osbpl9, Fth1, Aldh6a1, Gem, Sod2, Klf6,
Ctsf, Mtarc2, Serpina3n, Pcbp1, Lurap1l, Adi1, Acaa1b, Abhd2, Gstm1, Fabp7, Plbd2, Decr1, Slc25a30, Ppcs, Rbm39, Plpp2, Cdkn1a, Tsc22d3, Cavin3, Selenof, Ephx2, Ppp1r3c, Hmgcr, Tpm4, Yipf1,
Nfib, Retreg1, Zfp36l2, Nrbp2, Cstb, Timm10, Slc10a1, Mvd, Ctsl, Ebpl, Akr1d1, Clk4, Tat, Tspan12, Mrpl32, Bsg, Rps20, G0s2, Ldhal1, Canx, Scp2, Txn1, Stradb, Sc5d, Nfe2l2,
Ntmt1, Cyp3a23-3a1, Tmem14c, Apcs, Rnase4, Vnn1, Trib1, Suclg1, Mpc1, Bag3, Cpt1a, Ube2b, Uba2, C2, Net1, Chka, Ube2g2, Tmbim6, C9, Crot, Acsl1, Rpl39, Msmo1, Tmem176a, Gsta2,
Vegfa, Slc38a2, Tmem223, Foxa2, Cept1, Zfp354a, Depp1, Hadhb, Crem, Rpl10, Acox1, Hspe1, Myc, Erlin1, Klf9, Fads1, Hadh, Etf1, Atp6ap2, Acss2, Mbl1, Pmvk, Pawr, Cdo1, Zfp36l1,
Rdh11, Psme1, Hsd17b7, Fos, Ugdh, C4bpa, Serpina3c, Dusp5, Fmo3, Nudt4, Reep6, Srsf11, Pfdn5, Acta2, Agt, Btg2, Retsat, Rpsa, Pex11a, Lss, Rbis, Psmb7, C5h1orf50, UGT1A6, Dnpep,
Rpl12, Adamts1, Adtrp, Enc1, Dusp8, Kctd6, Mrpl9, Jun, Pdk4, Laptm4b, Anpep, Grpel1, Tsc22d2, Cp, Alb, Rsrc2, Jmjd1c, Orm1, H1f0, Ier2, Nrep, Egr1, Oas1k, Fndc3a, Herpud1,
Cdc50a, Idi1, Slc25a20, Pgrmc1, Tgif1, Cyp8b1, Irf2bpl, Acaa2, Ammecr1l, Papolb, Sar1b, Hprt1, Atp5mc2, Slc22a18, Il1a, Fcgrt, Cxcl1

Down-regulated or lower (308):
Dnajc3, Mtarc1, Ang, Arap1, Pon2, Pfkfb1, Copz1, Spcs3, Dab2ip, Sdhb, Hrg, Pgam1, Pfdn1, Plpp3, Clta, Pah, Urah, Atp5mf, Enpep, Bckdhb, Acy1, Inhbe, Adipor2, Eci3, Gne,
Fez2, Gckr, Rdh7, Akr1c14, Nomo1, Creg1, Plaat3, Stac3, Tuba1b, Puf60, Ran, Alcam, Sert1, Psmb10, Fgb, Mtch2, Ctdsp1, Eef1b2, Babam2, Snw1, Abcb11, Kdelr1, Sigmar1, Abcc6, Isca2,
Shmt2, Cox5a, Pts, Khk, Pkig, Vps51, Srd5a1, Nsdhl, Mrps16, Dmgdh, HSD3B, Pdia4, Mrpl15, RGD1561181, Ldha, Sult1a1, Gabarap, C1qc, St3gal6, Cd74, Dpys, Smagp, Gls2, Creld2, Pecr,
Itih3, Rpl10a, Adora3, F10, Csrp1, Hypk, Atp5f1c, Sec11a, Rps8, Slc38a3, Papss2, Cbs, Psmd2, Gsta3, Psmc1, Pccb, Rps19, Sptbn1, Lypla1, Serping1, Rcl1, Rpl29, Pc, Aox1, Cyp51,
Pxmp2, Tacr1, Mrpl18, Dusp7, Ca3, Asgr2, Napa, Phb2, Rpl32, C4bpb, Ndufb10, Ssr2, Baat, Prodh2, Mgat4b, Ibsp, Cyp3a18, Fbxo9, Tmed10, Gnmt, Maob, Nme1, Eif2s1, Kdelr2, Manf,
Aadat, Smpd1, Sf3b3, Etfb, Hsbp1, Bkgd, Ndufb11, Icam1, Ubl4a, Mgat3, Rab38, Me1, Fasn, Acadm, Uso1, Tpcn1, Sdf2l1, Mgst1, Psmb3, Lcat, Furin, Serpind1, Gstt3, Lipc, Prodh1,
Tspan31, Sult2a1, Pdia3, Glul, Cyp4f6, Nnt, Rbp1, Lamtor1, Nt5e, Fetub, Wdr83os, Copb2, Hmga2, Memo1, C3, Ttn, Macroh2a1, Abhd14b, Stmn1, Cdh17, P4hb, RT1-Da, Azgp1, Hal, Cideb,
Avpr1a, Esd, Cyp2c22, Phpt1, Sparc, Mogs, Serpina3m, Akt1, Pitpnb, Pigr, Tst, Atp5f1a, Igfbp3, Cyb5a, Immt, Tubb4b, Alad, LOC120101643, Ugp2, Gusb, Slco2b1, Cyp2f4, Stat2, Ndufb7, Zfhx4,
Cib1, Kars1, Rcbtb2, Ybx3, Stmp1, Ndufb5, Cyp2c11, Atp5po, Sumo3, Araf, Atp5mc3, Fkbp11, Comt, Proc, Lman1, Amfr, Ppa1, Rps3a, Cxcl12, Dynll1, Akr7a3, Cox7b, Vdac3, Tram1, Ddc,
Glyatl2, Apoa1, Cyp7a1, Hspa5, Ptgr2, Haao, Rps15, Abca8a, Tsku, Cyp2c6, Adhfe1, Rbbp7, Alas2, Cyp1a2, Smim14, Slc39a8, Cpb2, Mif, Hp, Prelid1, Nptxr, Dgat2, Actl6a, Aldh3a2, Tmed2,
Ndufa3, Pon1, Dpyd, Nr1h3, Atp5mc1, Banf1, Ndufaf8, Dcxr, Chst10, Xpo7, Nlgn2, Gda, Lrp1, Akt2, Akr1a1, Itih4, Pklr, RGD1565889, Uqcrh, Msrb1, Slc37a4, Apoc1, Gclc, Hmgcs1, Pmpca,
Kmo, Eif4g2, Samm50, Gars1, Cfi, Fbp1, Cops9, Serp1, Tcp1, Plcg1, Vtn, Cycs, Aifm1, Spp2, Pgk1, Tmed9, Acox2, Popdc2, Prph, Gbe1, Nsun2, Sdhd, Glod5, Acly, Spc24,
Mdh2, Ppif, Mag, C18h18orf32, Pabir1, Park7, Map2k5, Sqor
